BRD-K12502280_TG-101348_SKBR3_24_h_3.33_um
Homo sapiens, Harmonizome dataset LINCS L1000 CMAP Signatures of Differentially Expressed Genes for Small Molecules

Set type: small molecule perturbation
Association: gene-small molecule associations by differential expression of gene following small molecule perturbation
Measurement: gene expression by L1000 assay

Increased expression (37):
1060P11.3, AKR1C3, APOD, AQP3, ATP1B1, DAB2, DAPK1, DDIT4, ENO2, FNDC3B, FOLR1, H1-0, H2AC6, H2BC21, HACD1, HPGD, IDH2, IFITM1, ITGAV, ITPRID2, ME1, MTSS1, NCAM1, NRGN, NRIP1,
PHGDH, PLCB1, PSAT1, PYGL, RHOBTB3, RUBCNL, STXBP1, SYBU, TGFBI, TMSB15A, TSPAN3, VEGFA

Decreased expression (37):
ADH1B BHLHE41 C2CD5 C7 CCL2 CDC25A CDH1 CDK4 CHST15 COL10A1 CXCR4 DCN FABP4 FAS GBP2 HSPB1 HSPH1 KCTD12 KRT19 KRT7 MAGEA3 MCTP1 PDGFRA PLAC8 RGS5
SERPINE1 SFN SORBS3 SOX4 SPINK1 TACSTD2 TBC1D9 TFF1 TLR4 TMEM97 TSPAN8 VCAM1
